ursodeoxycholic acid_mus musculus_gpl6246_gse22608
Mus musculus (genes given as human orthologs), Harmonizome dataset GEO Signatures of Differentially Expressed Genes for Small Molecules

Study: GSE22608
Link: http://www.ncbi.nlm.nih.gov/geo/query/acc.cgi?acc=GSE22608
Set type: small molecule perturbation
Association: gene-small molecule associations by differential expression of gene following small molecule perturbation
Measurement: gene expression by microarray

Increased expression (742):
RRP12 CTSZ VIM HES1 WDFY1 SRSF3 SERPINE1 ILDR2 TM6SF1 PSAT1 ENC1 SYT12 ACOT9 ST3GAL5 BSG IGSF11 IER3 PLIN2 PFKL CLCN5 NEU3 RAPGEF1 MS4A6A CD14 FAM162A
FABP4 GRK5 HSPA2 BAIAP2 ZWINT SMOX CCDC124 PNPLA6 GLDC TANC2 UBE2E2 FLNB GPRASP3 CSRP1 LRRC39 NACC1 STC1 TMEM100 SLC22A3 UNC5B CD300LF TMEM141 RANBP1 SLC10A2 SMPD5
FNDC3B ZBTB16 ACOT11 RCAN2 TGFB1I1 BCL2L11 ISYNA1 TTPAL DNMBP CHPT1 UBXN2A RHOQ CASTOR1 NT5E PMP22 PGAM1 RNY1 ADGRG2 ACER2 ZMAT3 SLC22A25 PPP2R5B ARHGAP31 MYO9B GPNMB
FMNL2 ATP6AP2 SNORA73B TUBB6 TMEM82 P4HA2 RHOC RAB27A UNC45A KHK NRBP2 RMRP ESM1 TMC6 CD93 ADORA1 ENTPD1 CERKL CDKN1A CERK LRG1 RBM3 LPIN1 HACL2 H3C1
STK10 RUSC2 RETSAT FLOT2 GPAT3 CERS6 MEST TMEM98 S100A11 TM4SF4 FHL3 TP53BP2 CNN2 HMOX1 CUX2 CMTM3 CAMK2B KLF6 SLC39A14 DUSP14 EDN1 TINAGL1 GML AQP7 CMTM4
NLE1 H4C3 ARSG TKT HSF4 TSPAN4 PDK4 SLC20A2 OSMR GNB1 IFRD2 CD36 PCSK6 PPL ST3GAL4 SLC41A3 SLC7A11 CRY1 YWHAH OTUD6B FGF21 C1orf116 TFCP2L1 SERPINA7 CMIP
PI4KA SELP STEAP4 ABCA5 GADD45B IL6R SCCPDH TGM2 SLC16A6 MUSTN1 PIM1 SEMA3F PNPLA2 SLC9A6 UCK1 LRATD2 RHOBTB1 PRKCA MMD2 CXCL1 ALPL MIR149 SLC12A4 VCAM1 MID1
LMNA EHHADH CCDC120 GPX4 RBBP8 MCRIP2 GGA2 RENBP USP22 CHD7 TLNRD1 ZBTB45 COMTD1 SMPD3 PKM FOXO1 ARHGAP11A ITGB2 TAX1BP3 DUSP3 BAIAP2L1 MRAP MTHFD1L IGFBP3 NIPAL1
TSKU RAET1E ALDOA LFNG PLIN4 EGLN1 SHLD2 IL1R1 SERPINA3 CNTNAP1 PGP ACTG1 G0S2 ARPC1B LRRC28 ABR TMEM41A CGREF1 NEU2 CYP2B6 HILPDA TMSB10 SRXN1 CBLB GDF15
ENO1 CFAP251 NNT ERMP1 GSDME PPP1R3B RASL10B RNF145 TLR7 GPD2 PPARG PFKFB2 NHP2 LRRC59 LILRB3 CD9 ZFP36L2 SLA SYNPO SEC22C USP2 TIA1 DCBLD1 TUBB2A MAP3K6
SLC19A1 CLEC6A TAFA5 GALK1 CIDEC NQO1 C1QC FNDC7 SLC35G2 CTPS1 H4C4 B4GALT1 UBD KCTD10 THBD PALLD CELSR1 CLEC7A NEDD4L TFRC LAPTM5 ETS2 ABCD2 TMEM176B FLVCR1
FBXO31 MS4A4A FOXA3 TPM4 SULF2 SLC5A6 APOC2 TULP4 WBP1L RGS4 MATN2 GAS6 ATXN10 CDC42EP2 PUS7 LRP4 ISCU ESAM NFIL3 UAP1L1 PLLP SNRNP35 LGALS3 PGM3 RND2
EHD4 ITGB3 POLE4 CDK2AP1 TTC23 SLC25A10 SLC6A9 PTGFR FKBP1A PKLR BMP2K ARHGEF3 EGLN3 PLA2G12A TMEM86A RNY3 TMC7 UBTD1 SALL1 CCL3 RASD1 ZNF250 CDA SF3B4 CD163
SDSL CRAT JAM2 SRPRB AK4 TAGLN2 CLCA1 RNASE2 TES PCED1B ZNF385A ABHD2 ERO1A ARL4A DEGS2 FGL1 H1-5 PRKCH UPP1 SH3BGRL3 MYBBP1A IGFBP1 REEP5 FKBP5 ALDH3A2
CYP39A1 INHBB ADAMTS9 TRIM24 TPPP2 ATP9A ABHD17A LEAP2 PEX11A TEAD1 NMB INHBE PLPP2 H1-2 TADA2B GUK1 EEIG1 GCK EPHB2 SLC11A2 EIF3C RAB4A NCF2 RORC ACOT4
TMEM43 SLC25A47 AQP4 VKORC1L1 IL4I1 TLR8 HYCC1 GPD1 ACOT2 DMPK SEMA6B AKAP12 DAPK2 MTOR BTG2 OR10G2 MTMR11 PPP2R5C EXTL1 UCP2 DCUN1D3 GALNT2 MSN CD63 APCS
GDE1 CADM1 PEX16 P2RY2 F2RL3 H2BC14 SMARCA4 LDHA EFHD2 PDGFB HEG1 LRRC8A ARHGEF26 AEBP2 OSGIN2 MYH9 EPHA2 PSMB5 VAT1 CRYBG2 WEE1 SLC25A20 MGAT4B HSPA1A WFDC2
CCDC86 PPFIBP1 SFXN1 FGF1 UNC119 TUBB2B ABCB1 SOX9 SLC39A6 ITGAM EIF1AX NT5C2 TRDN NOMO1 ZNF746 TOR3A SLC22A5 GPX3 RASIP1 CTSA PLEC SPARCL1 IVNS1ABP SUSD6 AIFM2
SLC3A2 ATF3 SLC45A3 THBS1 BMPER EDNRB HERPUD1 SLC25A51 THEMIS MORC4 CAPG ACOT1 TATDN2 HAO2 SEPTIN11 ACTA2 RUNX1 DHX16 PLA2G7 C5AR1 LBP C8orf76 TNFRSF12A PLP2 MBLAC1
TUBA8 EIF6 HP REEP3 RARB LAMC1 SBNO2 VWF MEGF9 ANLN SLC41A2 PAQR9 NFIC MYO1D ACACA DOP1B PRUNE1 TENT5C GPR135 GALNT15 RAD54L2 SCN1B LIMK1 SAA2 ADAMTS1
ITGA3 HNF4A SERINC2 TNS1 PANK1 IMPA2 GJA1 C1orf21 PIGQ SKIL ANO6 MFGE8 PLAUR RAMP3 IGSF6 ODC1 NRG4 FBXO5 FFAR4 DDHD2 SMOC1 BAG3 CIART CHD1L HK2
FMO2 MOGAT1 NECTIN1 MGST3 SLC39A5 CDH5 SAA3P SLC16A5 SPRR1B CYBA CDC42BPG WNT5B RHBDF1 GUSB H4C6 YWHAG RAB30 ANXA1 ALAS1 PLEKHA1 FBXW9 DET1 BCL2L1 PARP3 PLIN5
EHD1 ARHGDIA LRTM1 UBE2C SESN2 RSPH4A TNFRSF21 EML1 GPC1 ADRB2 RHBDF2 GJA4 WDR1 GPRC5B SLC4A1 SNCA SNORD49B ABHD1 MYO1C SRM MCAM PDLIM7 TGFB1 BCAM FMO3
TACC2 RHBDD2 TREH LCN2 TAFA2 RTN4RL1 NID1 STAT3 BNIP3 PER1 NNMT FXYD5 SACK1A CEMIP2 NAPSA LGMN MGLL RASGRP2 OSGIN1 GAS2L1 CPEB1 VNN1 MAP4K4 QTMAN AEN
HSPH1 PRKX ADAM15 SLC17A1 H3C2 TKFC OSBPL5 SLC1A4 CHRNB2 OSBPL10 TTC39A F13A1 AACS SLC27A4 CBFA2T3 HAUS8 LONRF3 RGS16 MTSS1 TCEAL8 ELOVL7 GATA6 CYP26B1 C4orf17 GSS
DESI2 ABCC4 TNFRSF9 ATP1A1 DNAJC12 MMP14 LOXL2 SLC38A7 MMP12 PC OSBPL11 NR1I2 DLX2 FITM1 PALM2AKAP2 RNF144B COX10 TOX YBX3 EPB41 DNAJA1 LY6D OSBPL3 TP53INP2 CYP17A1
DDIT4 MTHFR VLDLR AGO2 PRRG4 FLI1 TPM1 NOS3 CAPN2 UNC119B FOSL2 FLNA PLCXD1 SLC25A24 BCL6B APP SPIRE1 ABHD6 TBC1D31 ANXA2 ETV5 LRRC32 ADAMTS4 SCFD2 ANO10
LAMB3 CBR3 MFSD2A LGALS1 TMEM37 GRN PRSS8 PMEPA1 H3C11 ROBO1 GOLT1A DUSP28 GRINA PEDS1 SZT2 CHI3L1 RRM2 GPT2 RABAC1 SFTPA1 CBR1 PHETA1 CORO1C IL4R CIDEA
CD68 TMEM176A RAB31 PGM1 PNPLA3 MYCN GIPC2 CCNE1 PRELID2 SPRR1A SPRY4 HDC MAP3K8 PGD SLC16A1 ORMDL3 SCGB2B2 TIMP3 CLIC1 ACTN4 LYVE1 ZNF784 IQGAP1 TMEM64 NRBF2
WSB2 SHB PBX1 ORM2 POR MAP1LC3A SIGLEC9 SYTL5 AKR1C3 ZMIZ1 SLC16A7 MYADM C11orf86 APOA4 SMG1 WDR70 POSTN
